# NELL1

Organism: Homo sapiens
Source: Harmonizome dataset LINCS L1000 CMAP CRISPR Knockout Consensus Signatures
Set type: gene perturbation
Association: gene-gene associations by differential expression of gene A following perturbation of gene B
Measurement: gene expression by L1000 assay

NEL-like 1 (chicken). This gene encodes a cytoplasmic protein that contains epidermal growth factor (EGF)-like repeats. The encoded heterotrimeric protein may be involved in cell growth regulation and differentiation. A similar protein in rodents is involved in craniosynostosis. Alternative splicing results in multiple transcript variants. [provided by RefSeq, Dec 2013] (NCBI Entrez Gene Database, 4745)

Increased expression (249):
LTF, NFATC3, ALOX5AP, CEACAM8, PRG2, CA2, DEFA4, S100P, CLC, ANXA3, FAM107A, MAP7, BPI, FOLR1, LCN2, ARG1, ENC1, MS4A3, CHD7, HBB, CHI3L1, MMP8, S100A12, RNF167, TLK2,
HBD, CXCL14, S100A8, DACH1, CAMP, PODXL, PDZK1IP1, MGAM, AZU1, RGCC, JMJD6, RNASE3, AOC1, PRTN3, TPM4, PCSK1N, TATDN2, CDC20, CD9, ELANE, MYB, CTSG, GFAP, PFN2, FGFR3,
RNASE2, PSTPIP2, QPRT, PLBD1, TCN1, VBP1, HTRA1, MXRA7, CD320, S100A9, CRISP3, RHOBTB3, ALDH7A1, LAMP5, PKM, CST7, OGDHL, SPOCK2, PDZD8, CDC42EP3, TM9SF3, USP7, H1-2, OTULINL, AUTS2,
PGLYRP1, PADI2, WWC1, FCGR3B, GPM6A, EPX, FERMT2, KPNA2, TARP, NIP7, SLC7A5, SLC4A1, AMPD3, TPSAB1, BBOX1, FABP1, CTPS1, CDH3, KRT14, PCOLCE2, CTSV, RGS1, CCNB2, ADAT1, KIF5B,
DHCR24, EXPH5, KRT23, SLC25A32, P2RX5, GPX3, ENO2, ERC1, FCER1A, TXNDC9, COPS7A, UGCG, EFNB2, PRSS8, STOM, NINJ2, PADI4, SMYD3, H2BC12, IFRD1, UAP1, DCAF10, DIRAS3, TPD52, IDI1,
AHSP, IL2RG, PTPRO, GNAL, CHEK1, GGH, RETN, SOSTDC1, PIP4K2A, TRAPPC10, KLK5, VANGL1, PSAT1, ALAS2, RCAN1, VEZF1, PPID, CEACAM1, STAT3, RYBP, KAZN, S100A6, CCDC47, MYL1, MBL2,
PUS7, SIK1, ACTN1, TEX30, TPBG, TRIM37, MAST3, ZIC1, TGFB1, TARBP1, RC3H2, KRT5, CLIC5, TUFT1, PROM1, RBBP8, B3GNT2, ACSM3, IFITM1, PGCKA1, ARMC8, LAPTM5, SOCS2, PTPN7, PPBP,
H2BC5, ENG, ADD2, PDP1, NME1, SIDT1, PPM1H, CD177, DCUN1D4, DAB2, ZBTB38, SHB, CDCA4, SLC39A8, AGO2, FAM162A, IFRD2, CCNA2, HSPA4L, PRG3, REEP1, SMC6, CXCL10, H2AC6, CGA,
RAB14, CHKB, MMP9, CALML5, IVNS1ABP, IL18RAP, SSX2IP, PDE4D, ID3, RGS4, SLC2A3, TUBA4A, GPSM2, IL7R, HIGD1A, GCLM, FBXW2, LCP1, KCNJ15, CD69, SLC2A1, PRPF4, PTK2B, PITX3, PRUNE2,
LSM3, RPIA, COL17A1, HSD11B2, MARCKS, TOB1, DBF4, UBE2G2, ITGA2B, ESRP2, RND3, CA12, PCK1, NSD2, AK4, SOWAHC, CIT, DONSON, RSL1D1, PLK2, DLGAP5, TENT5C, PTPRN2, SRGN

Decreased expression (249):
SSBP2, MAFB, RAMP1, ALDH1A1, MGP, IKBKE, COL5A2, REG1A, COL15A1, ASPN, MXRA5, CYP1B1, GAPDH, POSTN, SERPINB9, TM4SF4, MTUS1, TBX3, VCAN, RUNX1T1, HOXC6, COL3A1, TGM2, CFH, ROBO1,
F5, NID2, CD99, COLEC12, TMX4, MAGEA3, COQ8A, LUM, TFPI, SSPN, CD55, IFT81, NELL2, RARRES2, SYT1, PAN2, CSTA, NDN, FN1, ADGRG2, NR0B1, AGR2, SPON2, ASS1, PTGIS,
OSR2, SLC38A2, CHRDL1, ACADVL, SERPINA5, PLSCR4, NPY1R, FGB, FKBP11, CRIP1, EPS8, ARHGEF40, NTS, PCSK5, DEPP1, SERPINF1, PLXNB2, IL1RN, DNAJC12, MYBPC1, CTSA, ISG20, CSAD, DCHS1, NAGK,
COL1A2, EPB41L3, NUDT11, ZFPM2, KRT13, ALDH1A3, GBP2, SAMD4A, MFSD1, STEAP1, BMP4, NCOA3, FIS1, CD14, RPS4Y1, FAM13A, RGS13, COL21A1, TOX3, LAMA4, GULP1, SRC, COX7A1, OPN3, SERPINB3,
SLC25A6, WDR7, SELENOP, CDIPT, CFD, GCNT3, SFRP1, CHAC1, AMIGO2, SERPING1, GAS7, NLGN4X, CHGB, SPINK1, OGN, SULT1A1, ALDH1A2, AHR, ETNK1, MAGEA12, MDK, BCL6, PDCD6, MDFIC, TLR4,
ADH1B, NUDT9, ANO1, ISYNA1, VAMP5, SECTM1, PLOD2, RNF128, EMP1, HPGD, ANKRA2, COL14A1, PCOLCE, CYP3A5, F13A1, CD93, SLC7A7, MYOT, PELI2, ELK3, CXCL13, CYP26B1, PXDN, ERBB3, TMEM176B,
LAMB2, RABAC1, TSPAN8, PACSIN2, AKR1B10, CES1, C1S, DMTF1, DNMT3A, OLFM1, CTNNB1, XYLT1, GCH1, EFNA5, TPPP3, NUPR1, PALLD, SAT1, GATA6, CTSF, ABCC3, SDC4, ECM2, FDX1, SVEP1,
SFTPA2, PLA2G2A, DES, CNN1, CCNG2, CMAHP, HGF, EFEMP1, MNS1, FILIP1L, COL11A1, TFPI2, ASPH, KRT19, GRK5, MUC4, LOXL1, RGS5, MID1, CPS1, PDZRN3, PARP4, COL6A3, ANXA2P2, FLRT2,
SNED1, MYD88, FHL1, TADA2A, DKK2, PCBP2, MPDZ, PCMTD2, SCD5, CD163, TRAPPC3, SAMHD1, SLC35E3, TST, ITPR3, ADIRF, FBLN1, TTC17, ST3GAL5, CLEC7A, HOMER2, SERPINA3, EGFL6, LRRFIP1, COL10A1,
TUBA1A, MMP19, DHRS1, RPS26, FUCA1, LAMB3, STAT6, RRAS, SYNE3, PRPH, NPTXR, SPSB3, PLSCR3, KLHDC2, TESC, OPHN1, PTBP2, PKD2, CLMN, HAND2-AS1, AKAP12, FAT4, DDX17, IGFBP5

Link: https://ncbi.nlm.nih.gov/gene/4745
